PPARD knockdown 96h HCC515
Homo sapiens, Enrichr library L1000 Kinase and GPCR Perturbations

Set type: genes differentially expressed after knockdown, knockout, mutation or overexpression of the named gene
Resource: https://clue.io/

Up-regulated or higher (300):
RASSF7, ARFGAP2, SYF2, ADRA1D, CFAP410, TMEM70, DLX4, INE1, SARDH, ALOX12P2, CCR8, KRT8P12, ZNF37BP, ZCCHC14, TPT1, ST8SIA2, UBXN1, SSX7, TAS2R16, FOXO4, HOXD9, RXRB, SUPT5H, CFAP44, PIK3R4,
C2CD2, NIPBL, MAN2C1, LYRM9, MTHFR, RPL23A, TSPAN6, SLC66A3, SSX3, AVPR1A, CDK5R1, CEP63, H4C7, MSL1, RPS10, HTR1F, SURF1, IGF2R, PBRM1, LOC155060, GPR157, RPS14, SPTLC2, RING1, BRS3,
KLHL21, CRISP1, ADAM7, KCNJ4, NOS2, FGF21, STX17, FAM114A2, PDGFA, ASMTL-AS1, MED14, H2AC4, ZNF692, CHRNE, TSC2, GOLGA8G, GAGE1, ZNF362, ZIC4, PLEKHG3, GOLGA4, WAS, FAM110D, PLEKHF1, STK25,
MEGF6, RPL32, PAK6, PKNOX1, RPS23, ATXN7L1, SPAG11A, MCOLN3, SPINT3, GML, PDE4C, INO80D, UBXN6, OR1F2P, PTPN21, APBA1, HEMK1, RHBDF1, XYLB, GPATCH1, TEC, SCAND2P, RUNX2, MIP, PRAMEF11,
TBX4, KEAP1, COPS5, COLQ, EPB41L5, KCNAB3, FEZ2, MLL4, MST1L, ECH1, DISC1, AGFG2, POFUT2, ERBB3, GRM6, ZNF446, CLCN7, TTC17, TBX2, MTNR1B, KMT2D, CYLC2, BAZ2A, ABCC5, TWNK,
NLRP1, RPL37, SETDB1, SMPD2, ZNF224, HUWE1, ETV2, CBLB, GALR1, H1-1, SEC31B, RPL39, COQ6, ENGASE, C14ORF56, EIF3M, FN3K, SUPT7L, DEFB126, CHRD, ADAM22, CPLANE2, CYLC1, GPR143, GP9,
ZSWIM1, KCNC2, KAT2A, IDUA, ELSPBP1, PRR34, HYAL4, NCOA2, TRAIP, TRMT2A, PCDHA5, CSF1, TEX41, CDK13, RB1CC1, CACNA1S, TBX10, OGFR, MST1, BMP10, TECTA, MTNR1A, SGSM2, ZFYVE26, DCAF8,
ADCYAP1R1, PAX3, PMFBP1, KRT33B, REST, TRIB3, MRE11, PCGF3, ATF7, EDDM3B, PCDHGA9, KIR2DL1, HR44, RREB1, NDUFA2, DNAAF1, ECE2, CCDC30, ZNF770, ZNF3, SLC38A7, TPP2, RNF185, FSHB, HOXA2,
BMP8B, SP3P, DRP2, MOS, SGCD, CYB5R1, TAS2R7, USP22, CA5B, PTENP1, C8orf44, MINAR1, SUPT6H, TBC1D2B, NXF2, BTRC, PCDHB1, PRAMEF10, IDI2-AS1, SPAG11B, CASS4, PSMD4, EDA, SLC49A3, PYGO1,
SMG6, SLC24A1, ABT1, EML3, MASP2, CXXC1, PSG11, ZNF174, RARB, CSPP1, ZNF771, RPL7, GPX5, TIAM2, CFAP74, OCLM, LINC01565, SP2, NACA, HIKESHI, MRPS18C, DYRK1B, AAK1, TAF6L, PRKDC,
LOC100131825, HUS1, NTNG1, RPL27, ZC3H13, IGFLR1, PDE6A, NPHS1, EIF3K, FAM204A, ASIC3, NCLN, LHX5, DDX42, OR7A17, COQ8B, GUCY2D, BEST1, HEMK2, PSMC4, PDCD6, MRM1, RERE, HIF1AN, MRPL46,
CGREF1, MED12, GDF9, CDKN2A-AS1, CLBA1, CCDC57, CHMP6, SART1, NEU2, CD300A, DCAF4, RPS18, VPS50, PVT1, SCIN, IRS4, SLC18A1, MAP1A, YIPF4, SEM1, ABHD4, CYTH3, EED, UMPS, FFAR3

Down-regulated or lower (300):
SMARCA4, ADAMTS8, KCNH1, CEACAM21, UBE2N, SLCO1A2, OR2S2, KIR2DL2, AP5S1, PIWIL2, NR2E3, CA14, CSNK1G1, KCNQ2, SPHK2, NSD1, LHX6, NUP93, LY6G5C, PHF24, MAST2, GFOD2, RBBP9, LRAT, NSD3,
ATP2B3, PSMD9, CCZ1, ZNF287, AFG2B, MAPK4, AZGP1P1, IL3, LYL1, TMC7, LRRC37BP1, MYLK, DUS4L, TADA2A, SBNO1, RNGTT, CAMKMT, SCRN3, PARP1, FAM120C, KCNC4, CBLIF, DUS2, CUL3, IER3,
BCORL1, STMN3, ADAM19, MAPK11, HECW1, UBE2D2, KRT35, PRDM4, ATP4A, MCPH1, BRCA1, PPARG, CNTFR, NAA80, MUC8, IGLV6-57, AKAP5, RNPEPL1, FICD, TUB, ASMT, SCN5A, C10orf95, HDAC11, GTPBP1,
MOGAT2, CACNG5, NEU3, KIR3DX1, PART1, TADA3, SPDEF, SLC13A3, ESR1, OR10C1, PLA2G3, ACTL6B, ZNF391, DNMT1, NECTIN1, ZNF480, SRCAP, LILRA3, ABCG4, LARP4B, NPAT, POU2F2, TNPO2, RAB40C, GAL,
KMT5A, SNX15, OR1D2, GNL3LP1, ZFP2, PCLO, ZNF442, CYP2F1, CHPF, PAPOLG, CSNK1G3, AGFG1, FAM182B, ZMYM3, ADARB2, EDA2R, TFEB, CDKL2, CCT8L2, LOC157627, HYAL3, SMAD5-AS1, CARD10, NR6A1, LRRC8E,
C5AR2, UNC93A, FAM182A, EML2, GATC, ETV7, HR, GRIN2B, MIR622, KCNK7, GABRG3, TRPM3, CSF3, RASGRF1, NUP54, PPARD, LOC100287590, IL21, ARHGEF2, KCNJ9, AGAP2, OR7E24, BTN1A1, RAB3A, SLC22A6,
MAP3K13, TULP3, MAST1, MYO5A, SIRT4, SYNGR4, ID2B, GHRH, NRXN3, SEC14L2, PIN1P1, TRMT1, BMP8A, BRAP, ANKRD55, DDAH1, PAK5, NCBP1, SEMA3G, PIGR, PRKCD, HNF1A, CSF2, TEX28, TP53TG5,
ACSL6, ACHE, KLF17P1, RFC1, VPS53, LIPF, MTA2, FAM76A, TES, NKX6-1, NKAIN1, PTTG3P, GLP1R, SLC4A8, PCDHB11, COPS8, RGS6, CANT1, FGF6, RAB11FIP3, C2CD5, EIF4E, GPRIN2, OCM2, CACNA1B,
BLTP3B, TSPO2, NCKIPSD, KLHL1, NRAS, NIPAL3, DTNB, PKP3, WNT16, CPLX2, TMPO, GEMIN7, CCDC82, KIAA0408, IRGC, LBX1, INTS7, ZNF821, LOC100507619, ZNF343, PREP, SPRYD7, GRIK5, USP2, BICDL1,
IKZF5, WSCD2, PCDHA2, HCG26, LOC441204, GJA9, UBQLN3, OR3A2, TMEM183A, CDC25A, CAMK2B, LPL, PCDHA9, ADCY10, SFXN1, ASIC1, DNM1, SLC68A1, KIAA1654, ELL, HROB, ICMT, TBC1D22B, PLCH1, CDH4,
LRRC40, PRRG4, BRSK2, PRKN, NMT2, GLMN, TRIM3, GRM8, ANXA2P1, PDE1C, BIRC5, RAC3, RAB3D, TIMELESS, ADAM5, LOC441601, PGLYRP1, HRH3, POLR1F, TIMM44, USP6NL, CHRNA6, EYA3, KRT9, KHDC4,
CAMSAP1, RORB, ANKS1B, MTMR10, LOC646934, GAD2, OR1E1, WDR76, CABP5, MYBPC3, DGCR5, P2RX2, RBP3, FRS3, GNAO1, ABO, MYCBP2, PLSCR1, POLR3F, ADRA1B, ATP4B, RGS7, MED21, BMP15, ARL3
